IFNA-MCF7
Homo sapiens, Enrichr library LINCS L1000 Ligand Perturbations

Set type: genes differentially expressed after treatment with a ligand
Resource: https://clue.io/

Up-regulated or higher (143):
ADAR, ALDH1A1, ANPEP, APOL1, APOL3, APOL6, AQP3, ATP10D, BST2, BTN3A1, BTN3A2, BTN3A3, C3, CASP1, CASP7, CD2, CD47, CFB, CLEC2B, CRYBG1, CXCL1, CXCL10, CXCL11, DDX60, DHX58,
DLK1, DPP4, EDNRB, EIF2AK2, EIF5A, ERAP1, FAM111A, GBP1, GSAP, GSTA1, HCP5, HEBP1, HERC5, HERC6, HLA-A, HLA-B, HLA-C, HLA-DQA1, HLA-E, HLA-F, HLA-G, HMGCS1, IDO1, IFI16, IFI27,
IFI35, IFI44, IFI44L, IFI6, IFIH1, IFIT2, IFIT3, IFIT5, IFITM1, IFITM2, IFITM3, IGFBP2, IL32, IRF1, IRF7, IRF9, ISG15, ISG20, KIF5C, KLHDC2, LAMP3, LAP3, LCN2, LGALS3BP, LGALS9,
LY6E, MAPKAPK2, MGAM, MICB, MT1HL1, MT1X, MT2A, MX1, MX2, MYD88, NEFH, NKX3-1, NMI, NNMT, OAS1, OAS2, OAS3, OASL, OPTN, PARP12, PDZK1IP1, PHF11, PLAAT4, PLAC8, PLSCR1,
PSMB8, PSMB9, PSME1, PSME2, PUF60, RBCK1, RIGI, RSAD2, RTP4, SAMD9, SAMHD1, SERPING1, SHFL, SLC15A3, SLC43A3, SP100, SP110, SP140L, SPATS2L, SSBP2, STAT1, TAP1, TAP2, TAPBP, TDRD7,
TGFBI, TLR3, TMEM140, TNFAIP3, TNFAIP6, TNFSF10, TRIM14, TRIM21, TRIM22, TRIM38, TRIP6, TXNIP, TYMP, UBA7, UBE2L6, USP18, XAF1, ZC3HAV1

Down-regulated or lower (158):
RBM3, POU2AF1, MPZL1, ADIPOQ, TXNL4A, CRIP1, S100A10, H2AZ2, PABPC3, FBXL12, TNFRSF17, MTA1, GHR, CD24, FOLR1, TSPAN13, RUVBL1, DKK1, EPB41L4B, ST6GALNAC2, CLIC3, AGL, UBQLN2, DBI, CLDN10,
ITGB1BP1, COL11A1, KCNN4, APLNR, OLFM1, PODXL, ID1, BMP2, TUBB2B, IER5, PGK1, C14orf132, UCP2, PLCB4, CLDN8, NLGN4X, DNAJB6, AGR2, SELENOP, PDE4DIP, LEFTY1, COLEC12, MATN2, ASPH, ASCL1,
NAP1L1, ACAA2, RPS21, RALGDS, CAV1, PTP4A2, PTCH1, LRRC15, SPTSSA, GADD45B, HLA-DQB1, SCGB2A1, PHLDA1, DPT, PDXK, PLPP2, NACC2, ARB2A, CDH11, PRKDC, OXTR, SCGB1D2, TAGLN2, MGLL, CADM1,
PLIN1, S100A7, GSE1, AHCYL1, CORO1A, TTC3, NTRK2, ITGAE, NT5DC2, SSR4, SLC35F2, ENSA, PELI1, RAP2A, RUNX1T1, SLCO4A1, PAPSS2, EIF3L, THBD, TXN, DHFR, CEMIP, UBE2J1, SHC1, CD44,
RHOB, HLA-DQA1, EIF4B, EPCAM, LIMCH1, MMP1, SPINK1, ATP2B1, SPRY2, ACTA2, DENND2D, CRIP2, DSC2, COTL1, JCHAIN, MARCKS, CD59, GRB7, ADD3, ZDHHC11, SWAP70, COL3A1, HSDL2, ELAPOR1, NQO1,
ANXA2P2, MUC5B, SLC39A8, LMNA, IRAK1, CXCL12, DPYSL2, ARL3, MAFB, PFKFB3, ETS2, PIP, KCNMA1, YWHAE, YTHDF1, TPBG, MFAP3L, FGFR1, TIMP3, SCGB2A2, ID3, SOX9, IPO7, SHANK2, ERBB4,
FABP4, EIF5A, PAPSS1, LYPLA1, PEG10, HEY1, MYCN, CDV3
